Gene list: Loops invariant cohesin cogs enhancers, PMC4852938 (Table1)
Species: Homo sapiens
Database: Enrichr library Table Mining of CRISPR Studies
Study: PMC4852938
Set type: hits from tables of published CRISPR screens

Genes (9):
AHNAK ATR CDO1 DAPK1 KCNB1 NPAS2 PHLDB2 RNF43 TMTC2
